Gene list: AC-02-SI74_10uM
Species: Homo sapiens
Database: Harmonizome dataset NIBR DRUG-seq U2OS MoA Box Gene Expression Profiles
Description: Dose=10uM, N-(3,5-dichlorophenyl)guanidine, 5-HT3 Receptor agonist ligands targeting HTR3B, HTR3C, HTR3D, HTR3E (Novartis, 12253688)
Link: https://pubchem.ncbi.nlm.nih.gov/compound/12253688
Set type: drug perturbation
Association: gene-drug perturbation associations by differential expression of gene following drug perturbation
Measurement: gene expression by RNA-seq

Increased expression (5):
- ATP6V0B (ATPase H+ transporting V0 subunit b)
- MYL6 (myosin light chain 6)
- MT2A (metallothionein 2A)
- PFDN2 (prefoldin subunit 2)
- TGM2 (transglutaminase 2)

Decreased expression (11):
- SCD (stearoyl-CoA desaturase)
- HMGCS1 (3-hydroxy-3-methylglutaryl-CoA synthase 1)
- FDFT1 (farnesyl-diphosphate farnesyltransferase 1)
- SH3D19 (SH3 domain containing 19)
- PFAS (phosphoribosylformylglycinamidine synthase)
- ACTG1 (actin gamma 1)
- MSMO1 (methylsterol monooxygenase 1)
- ERG28 (ergosterol biosynthesis 28 homolog)
- DDI2 (DDI proteasomal shuttling factor 2)
- TMSB4X (thymosin beta 4 X-linked)
- DHCR7 (7-dehydrocholesterol reductase)
